Organism: Homo sapiens
Source: DSigDB
Evidence: expression signature from Connectivity Map microarrays

Up in MCF7 cells (2):
DDIT4, SLC7A11

Compound: fenofibrate
